# BRD-K73830970

Organism: Homo sapiens
Source: Harmonizome dataset LINCS L1000 CMAP Chemical Perturbation Consensus Signatures
Set type: small molecule perturbation
Association: gene-small molecule associations by differential expression of gene following small molecule perturbation
Measurement: gene expression by L1000 assay

Increased expression (261):
SEM1 BPHL NR1H2 PTPRCAP ACOT8 MRPL11 S1PR4 CD79B RARA MSC SNRNP40 GET3 LILRP2 RBFOX1 COMMD9 CD48 SNRPD2 RBM3 FFAR3 RBMS3 TNNT1 CDKN3 SIRT5 MRPL49 RARRES2
IFITM1 GAMT FBN1 MRPS18A USP9Y MRPS15 FARS2 NTAQ1 HOXA6 MRPL2 LYRM4 SSX3 GABRA1 CHPF OSGEP SELENOW TNNC2 MRPL22 RPL26L1 MGMT PFDN4 MED28 SESN1 ADSL SLC35H1
TMEM14A UROS KLHDC3 SNRPB2 ABO NDUFB5 RWDD1 KIT MYOT MAL DNAJB5 ERI3 SOX15 RAB40C POP4 EIF1AY GRAP2 MYL9 SNCG IFT52 MRPS7 ZNRD2 HMGCL HAPLN2 CCL21
MTNR1B RASGRP2 CTAG2 CD300A EVI2A MXD4 MRPL48 MEA1 C22orf31 MYOZ1 COG7 PMS2P4 TM9SF4 SKP1 SUCLG1 MYCBP MYL5 OSM NUTF2 TMEM126B TNNI1 CR1 EMC8 RBX1 ATP5MC3
COX5B NDUFB7 TNNC1 TOMM22 CFP CRADD MSRB2 GADD45B GRTP1 MT1E ZNF669 ATP5PD CYC1 PYGM ZNF467 ATP5F1C SPIDR LYRM9 MED6 KLHL1 GRAP SIX3 THYN1 REEP5 PPIC
ICAM4 IL16 OGFOD1 PKD2L1 OSBPL9 RENBP RWDD2B LDB1 STAT2 RPA3 TASL RPH3A DKK2 WASHC3 SH2D3C FRS3 MYL11 NABP2 SUPT4H1 COX7A2L C19orf53 RSRC1 ATP5ME CD69 APOA1
EEF1E1 CALB2 POLDIP2 RMDN1 LIAS RNASEH2A HCN2 CDKL2 TTTY15 HAAO F2RL2 QRSL1 MYH2 NDUFA3 LXN NDUFA7 PSMB10 PSMD4 MYH3 SNN MYL6B AKIP1 DBP PRDX2 EBAG9
MNAT1 APOA4 PLPPR4 GATB CBY1 PSTPIP1 UTY FKBP3 DOK2 TRIT1 RAB8B ZNF544 MRPL19 AIF1 GPR35 TPM3 ARHGAP15 TSPAN31 POLR2F CDKN1C DRG2 CD58 PRKY GMFG PTMA
SLC50A1 DHRS12 DPH5 IFIT1 NCDN NDUFB6 SLC25A23 STK16 DMC1 MILR1 TNP1 LRRN3 BCL2A1 CORO1A C1orf50 NDUFAB1 CD1D RBPJL SLC9A3 TSLIG2 ANGPT1 CFAP20 IQSEC3 RAD51B ACTA1
KIAA0319L LSM12 TRAPPC2L CYTIP IFITM3 DPM1 C12orf43 H1-1 MRPS28 NEFM FXYD1 LAGE3 ST20 IKZF4 MRPL13 RAB4B HADHA NUP37 ANAPC15 DBH TNNT3 ACTR10 DNAJC8 GPR18 FABP5
GRB2 PTP4A3 RRAS CSRP3 PSMA5 SOCS3 DNASE2 OXT SLC12A5 MECR COA1

Decreased expression (241):
GOSR1, DUSP4, IL13RA1, SIRT7, MCM3AP, ARHGEF12, SLTM, CDK2, ZSCAN32, GSPT1, PER3, ZNF180, ST8SIA1, GCC1, USP12P1, FCHSD2, TRIP11, DDAH1, GGA2, SOCS6, UBQLN2, SEC24B, ZNF510, RRN3, SFMBT1,
AFF1, MYO9A, IKBKB, PSIP1, RBBP6, ZBTB40, NEDD4L, MAN2B1, ZNF112, TAF15, PTBP1, SLC39A14, SPRED2, DYNC1H1, RANBP2, SOX9, ZC3H11A, APC, EIF4G2, USP47, DDX10, CX3CL1, TMEM51, MYBL1, MARK3,
CDCP1, PSME4, SLC16A6, ALMS1, RALGAPB, FAT1, MTMR1, QTRT2, HERC2, RGP1, UBE3A, AP3D1, KCTD9, ZNF274, LRP2BP, PDXDC1, PPP1R3C, DDX3X, RNF111, DIP2C, MED14, SLC5A4, RAI14, TNFRSF10B, TAS2R1,
SNX13, CHST10, E2F3, MSN, TRIP12, SLC38A10, RPL13P5, TPP1, RAB3GAP1, EFNA1, RBM41, ADGRG6, DHX8, AKT1, IQGAP1, TEX15, KPNA1, HDAC4, TM9SF2, CALCOCO2, RCOR1, CCDC82, CLEC16A, BAG5, SETD4,
ANKRD17, TMBIM6, BPGM, SEPTIN10, WNK1, GON4L, KIF24, GPM6B, CNOT1, RAB27A, RUNX1, XPO6, CYFIP1, NUP98, LRIG1, SEC16A, PRKACG, DMWD, R3HDM1, ARIH2, EP400, USP9X, BRWD1, PGK1, PHF8,
SMARCA2, ZNF768, NFATC1, RASA2, ARSJ, PARP1, GDAP2, STC1, ACO1, BAZ1A, FUBP3, CCDC93, JAK1, CASK, LPIN2, MFSD12, RNH1, KIF5C, MED17, WEE1, UGT8, EPRS1, MATCAP2, RANBP6, CREBBP,
MAP4K3, G6PC2, APLP2, GRIA2, CCDC7, FYCO1, STX4, AXIN1, INPP1, APPL1, NFATC2IP, CRYBG1, TRAF3, LHFPL2, PRDM4, RNF40, ZNF506, PPP2R3A, PFKP, BTAF1, ESM1, RNF216, COBL, WDFY3, SUSD5,
MAP2K1, SRF, PTPN18, IPPK, PROZ, HSPA4L, IL17RB, CTAGE1, RUFY1, EGLN1, FAM168B, MDFIC, RNPS1, KLHL20, ZNF227, RINT1, SHANK2, PDPK1, BIN3, PAPOLA, ANO1, REN, GNE, HAUS6, MARF1,
CCSER2, ZNF107, IRS1, UBE2A, NOL4, CETN1, SON, ACTR3B, EIF2AK2, SH3BP5, FARP1, CLOCK, ZC3HAV1, CAMSAP1, MTNAP1, GTF3C1, WDR44, MTOR, CADPS2, RAPGEF2, USP29, MTCL1, SNRK, ROCK2, HNRNPM,
FAM184A, SOAT1, MFAP3L, OR1E1, SNRNP200, MS4A5, UBA5, CRTC3, TRAF6, GMEB2, ICMT, MFSD1, ANKLE2, ZNF177, LUZP4, USP20
